Silenced gene: PYGB
Species: Homo sapiens
Database: CM4AI KOLF21J CRISPRi Gene Perturbation Atlas, Harmonizome

Up-regulated genes (246):
HES7, EPB42, SCN7A, ATRNL1, OR8A1, COX7B2, CSF2RB, PGR, PARP3, YIPF7, SKOR2, SOST, DNAAF8, TTC24, GPR6, WNT4, SYNGR4, SSTR1, NLRP5, EPX, WFDC10A, B3GNT2, POTEJ, CXCL3, IFRD1,
ANXA9, RGPD3, H2BK1, ARHGAP1, ZG16, IL17REL, MTARC1, GRAP, MORN5, ARHGEF5, PYGO1, TUBB6, APP, SUSD2, ATG5, CCDC38, FAM240C, SULT6B1, ADAP2, ECM1, FRRS1L, KCNAB1, DEFB109B, DERPC, CSTA,
PRKAA1, PRR27, ARHGAP30, CRY2, TPM3, APOL3, GABRD, GH1, VSX1, TMPRSS12, TRIM55, LOC124902436, ALB, OR6J1, ZSCAN30, C6, C11orf91, PNMA6F, APOL1, SLC26A4, NGB, RRAD, RHCG, TARM1, GNG13,
IZUMO1, SLC67A1, PDE6B, SLC25A44, CSAG3, LAMB4, EPHA5, H2AC1, WFDC6, DNAH12, GK3, VIT, CYP2W1, ASB10, ADAM29, CARD9, HLA-DQA1, MORC1, ICAM2, TAS2R3, MAGED4B, CCDC170, ASGR1, TMEM95, PAIP2,
SCRT2, TP53, EGR2, TMLHE, CD5, ARMS2, FAM90A11, DDB1, OR52A5, IFNE, GATB, S100B, MYOZ2, ANGPTL6, TTLL10, SIX2, TOPBP1, CEACAM20, TMED6, ZIC4, ASCL1, OLIG2, GNRH2, SLC44A5, EOMES,
H3C3, EVPLL, ACKR2, TRADD, SLC39A5, METTL1, DUSP12, PPFIA4, DCAF12L2, HTR2A, PCDHGB4, UAP1L1, BARX2, SIGLEC5, BOD1L2, PRSS38, SYS1, CDH22, CSF3R, HSPD1, PGAM2, NRROS, GPR35, CRYGB, C4orf17,
PNP, LTF, LOC124906892, B3GAT3, PHACTR3, QRICH2, MMP10, ADTRP, GMNC, AJM1, FMR1NB, SH2D1A, MMP28, RASSF10, RPA4, VCAM1, GATA5, FOXQ1, RSPH6A, LCN15, CEP131, TGM4, DRC7, AKNAD1, NPTXR,
THBD, ASDURF, MAP3K19, SLC13A3, TUBB8B, MAGEA2B, UPK3A, WNT9B, TNFRSF19, ERVW-1, ACVRL1, CBLN3, SLC9A3, RBBP8NL, GPR26, SPRR2A, PKD2L1, SGCA, ENTREP1, ELANE, PDZD9, EPGN, PF4V1, CABP4, VAMP4,
PDZRN4, COPZ2, FRMPD3, GUCY1A1, FUT3, SMCO3, TNP2, B4GALNT1, SPATA4, BICD2, OSBPL1A, ENDOU, KALRN, BHLHE41, SASH3, CDC25A, EDN3, OR51L1, THRSP, SLC25A34, PRG4, GRIA2, CCDC13, TRPM8, OIT3,
SLTM, GAGE10, SCAMP1, IHO1, POU4F1, TMEM151A, PTPN18, SCML4, CNGB1, ABCA8, KCNA5, CD180, G3BP1, GCSAML, RSAD2, RFX3, GRINA, FBXO39, NR0B1, PGPEP1L, FANCL
